# Reveals Hippo Activation Podocytes GSE114987 1

Organism: Homo sapiens
Source: Enrichr library RNAseq Automatic GEO Signatures Human
Set type: genes differentially expressed between conditions of a GEO RNA-seq study

Up-regulated or higher (250):
A4GALT, ADAM19, ADAM8, ADGRG1, AGPAT4, AHNAK2, AHRR, AKNA, AMACR, ANGPTL2, APCDD1L, ARHGAP26, ARHGEF40, ARID5A, ARL4C, ARL4D, ARRDC3, ASB2, ATOH8, ATP2B4, B3GNT7, BAHCC1, BAMBI, BBC3, BCL2L11,
BCL3, BCOR, BCORL1, BHLHE40, BMAL1, BMF, BTG1, C1QL4, C21orf91, CACNB3, CAMKK1, CARHSP1, CBX4, CBX8, CDC42EP4, CDKN1A, CDKN1C, CENPT, CLDN4, CNOT12, COL6A1, CORO2B, CSPG4, CX3CL1, CXXC5,
CYP1B1, DDIT4, DEPP1, DIRAS2, DISP1, DIXDC1, DLX1, DLX2, DNAJC22, DNMT3B, DPYSL2, E2F7, EFNA4, EFNB1, ELF3, EPPK1, ETS2, EVC, FAM171A2, FGFR3, FMNL3, FOXS1, FRMD4B, GBP2, GDF15,
GDF5, GEM, GJB2, GLI1, GNG2, GPAT3, GPER1, GPR68, GPRC5C, GUCY1B1, H1-0, HAS3, HES1, HEXIM1, HIF1A, HIP1, HMOX1, HOXA5, HRH1, HSPA1B, ID1, ID3, IER5L, IFIT2, IL11,
IL1R1, IL22RA1, IL4R, IL6R, IMPA2, INSIG1, IRAK2, IRF1, IRF2BP2, IRF2BPL, IRF6, ITPRIP, JADE2, JAG1, JUNB, KANK2, KCNK3, KCNN4, KIAA1217, KIAA1671, KIF21B, KIF3C, KLF9, KLHDC8B, KLHL25,
LATS2, LMNA, LPAR1, LRRC75B, MALL, MAP1A, MAST4, MEF2C, MEGF9, MKNK2, MTHFR, MTSS1, NAV1, NECTIN1, NEFL, NEFM, NES, NEURL3, NFKBIA, NINJ1, NRP2, NUMBL, OASL, P4HA2, PAQR8,
PAX8, PDGFB, PFKFB4, PHF21A, PHLDA3, PIK3IP1, PIK3R3, PITPNM3, PITX2, PKP1, PLEKHG1, PLEKHG4B, PLEKHO1, PLEKHO2, PLIN2, PMP22, PNRC1, PPIF, PRR5L, PTGIS, PTPN3, PTPRJ, RAB27B, RAB3D, RAB7B,
RARG, RASA4, RASSF5, RCOR2, RIN1, RIPK4, RRAD, RXRA, SALL2, SAMD11, SCN1B, SEMA4B, SESN2, SFXN5, SGK2, SH3PXD2B, SH3TC1, SHISAL1, SLC26A6, SLC2A3, SLFN5, SMAD3, SMOX, SNAI1, SPOCD1,
SPP1, SPSB1, SQSTM1, SRC, SSBP3, STARD8, STX1A, SUFU, SYNJ2, SYNM, SYT12, SYTL3, TCF7, TFEB, TFPI2, TGFBI, THEMIS2, THRA, TMEM51, TNC, TNFAIP2, TNFAIP8, TNFRSF11A, TNFRSF9, TNFSF10,
TNS1, TRAC, TRAF1, TRIB1, TRIM16, TRIM47, TRIM9, TSC22D3, TSPOAP1, TUBA1A, TUBB3, UAP1L1, UBA7, VASN, VCAM1, VEGFA, VSTM4, VWA1, XKR8, ZCCHC24, ZFP36, ZFTA, ZMIZ1, ZNF436, ZNF618

Down-regulated or lower (249):
ABL2, ADAMTS1, ADAMTS3, ADAMTS5, ADAMTS6, ADAMTSL1, ADM, ADRB2, AFAP1, AJUBA, AL589743.1, ALPK2, AMIGO2, AMOTL2, ANKRD1, ANKRD33B, ANXA8, AOPEP, ARHGAP29, ARHGEF28, ARL4A, ARSJ, ASAP1, ATP8B1, BCL2,
BCL2L1, BDNF, BICC1, BNC1, C1orf198, C2CD3, CCDC80, CCDC85C, CCDC9B, CCN1, CCN2, CD274, CDC42EP3, CDK15, CDR2, CDV3, CEMIP2, CFLAR, CITED2, CNN3, COL8A1, CRIM1, CRY1, CTIF, CYP24A1,
CYTH3, DAB2, DACT1, DCAF12L1, DCDC2, DCLK2, DDAH1, DDX47, DIS3L, DKK1, DLC1, DNAJC6, DUSP14, DUXAP9, DYRK2, EDN1, EFEMP1, ELL2, ENC1, EPB41L3, EPG5, EPHA2, EPHA4, ERBIN, ETS1,
EXOSC9, EXT1, EZR, F3, FGF2, FGF5, FHDC1, FIGN, FJX1, FLG, FLRT2, FOXN3, FRMD6, GADD45A, GADD45B, GDF6, GDNF, GFOD1, GFRA1, GPR176, GPRC5A, GRAMD2B, GTPBP4, HBEGF, HK2,
HNF1B, IFFO2, IGFBP3, IL6, IL7R, INHBA, INPP4B, IRS1, IRS2, ITGB8, JADE1, JPH1, KAZN, KCNH1, KCTD4, KRT80, LACTB, LIF, LIMCH1, LMO7, LRATD2, MAFK, MALT1, MAP3K1, MAP7D3,
MARCHF4, MBNL2, MOK, MTCL1, MTMR10, MYBL1, MYC, NABP1, NAV3, NDST1, NEDD4L, NEXN, NF2, NGF, NNMT, NOCT, NOG, NPFFR2, NPR3, NRG1, NTF3, NUAK1, NUAK2, OXTR, P3H2,
PADI1, PALM2AKAP2, PALS1, PAWR, PCDH10, PCDH20, PDZD2, PHLDB2, PIP5K1A, PKP2, PKP4, PLCXD2, PLK2, POLR1G, PPARGC1A, PPM1H, PPME1, PPP1R3B, PRICKLE1, PRSS23, PTPN13, PTPN14, PUM3, PVR, RAB3B,
RAI14, RASAL2, RBM24, RBMS2, RCL1, RFLNB, RHOBTB1, RIMS2, RIN2, RND3, RNF144B, ROR1, RRP1B, RUSC2, S1PR1, SAMD4A, SASH1, SCHIP1, SDC2, SEC14L1, SERTAD2, SERTAD4, SGK1, SH3BP4, SH3BP5L,
SH3RF1, SHISA9, SHROOM3, SINHCAF, SLC25A25, SLC37A3, SLC7A14, SLC7A6, SLC8A1, SMIM43, SNAPC1, SPTLC2, ST6GAL2, ST6GALNAC5, STARD13, STAT1, STX11, SYDE2, TEAD1, TGFB2, TGFBRAP1, THBS1, THRB, TIAM2, TLE1,
TLE4, TMEM139, TMEM178B, TNFRSF11B, TRAM2, TRIM58, TRPC4, TUFT1, UAP1, UGCG, URB2, VLDLR, VXN, WDR43, WNT2B, WTIP, WWC1, WWC2, YRDC, YTHDC1, ZBED11, ZBED2, ZBTB18, ZNHIT6

Study: GSE114987
